Organism: Rattus norvegicus
Source: Enrichr library TG GATES 2020
Set type: genes differentially expressed in rat or human cells and tissues after a compound
Resource: https://toxico.nibiohn.go.jp/english/

Genes (234):
Bub1, Ugt2a1, Sema3c, Cybb, Gpd1l, App, Gstp3, Nrep, Loxl2, Dlgap5, Ltbp4, Lama3, Ackr3, Aurka, Tacc3, H1f0, Alas1, Trim47, Abcc3, Slc7a5, Tagln, Acsm2, Lbhd2, Sbspon, Tmem97,
Creg1, Pclaf, Myc, Gnmt, Ska1, Igf2bp3, Adgrg2, Cyp8b1, Fgf1, Elovl5, Aldh1a7, Slc13a4, Stac3, Esrrg, Ccdc61, Pla1a, Ccna2, Shcbp1, Sparc, Cdc50b, Ugt2b1, Pla2g12a, Aldh1a1, Knstrn, Mab21l3,
Lpp, Aspm, Cdca3, Srxn1, E2f2, Lum, Crem, R3hdm2, Cyp4a8, Txnrd1, Me1, Col6a3, Lox, Kifc1, Nusap1, Ier5, Cers6, Prps2, Acat2, Il18bp, Cldn10, Vegfb, Stbd1, Abcc4, Aif1,
Prc1, LOC501038, Tmem50b, Top2a, Adora2b, Ctse, Cyp2t1, Fry, Cdkl5, Marveld1, Cdc42ep3, Mmd2, Anxa3, Tent5a, Igsf10, Arhgap11a, Ano7, Vav2, Aldh1b1, Gpr68, Grk5, C10h5orf15, Abcc2, Gstm2, Gsta4, Orm1,
Gstm4, Pcdh18, Klf2, Crip1, Chmp4c, Cdc20, Inhbc, Glcci1, Tmem144, Slco1a4, Tcf19, Gadd45a, LOC134484068, Steap3, Nuf2, Gsta3, Abhd2, Dcn, Tfrc, CRXOS, Il13ra2, Ephx1, Akr7a3, Mdh1, Mmgt1,
Epcam, Rab32, Csrp1, Eif4e3, Sass6, Tsku, Slc17a3, Entpd5, Rell1, Cpt1a, Retreg1, Acat1, METTL7A1, St8sia1, Cks2, RBM12B1, Anxa7, LOC102550606, Zeb2, Pdgfrb, Ttk, Ccnb2, Tstd3, Ugdh, Col1a2,
Tsc22d1, Sh3gl3, Ccl6, Aurkb, LOC684841, Ppm1k, Afg1l, Spc25, Mki67, Ccnb1, Arpp19, Gsr, Dennd2a, Hmgcr, Pde4b, Popdc2, Mgst2, Tnfrsf9, Cyp1a1, Gas6, Dlgap1, LOC102552343, Manba, Gstm3, Ptgis,
Ndufaf7, Hmmr, Cep76, Gclc, Bmf, Psmb8, Smc4, Npas2, Tubb6, Hacl1, Kif20b, Zc3h13, Wfdc21, Cidea, Slc35e3, Cdk1, Cyfip2, Trim59, Id4, Zfp266, Klrg1, Tnfrsf11b, Saxo6, Lbp, LOC102550824,
Cyp3a9, Fan1, Abcb1a, Jun, Kif20a, Cimap1b, Mylip, Col5a2, Sephs2, Nr1d2, Gadd45b, Evc, Cyp26a1, Por, Ube2c, Oaf, Pla2g2d, Htatip2, Col1a1, Col14a1, Gpx2, Ect2, Irf6, Ccnf, RT1-S3,
Pttg1, Inmt, Ca3, Cdca8, Hyls1, Gask1b, Cyp17a1, Cyp3a23-3a1

Gene set: 3d DIL
